Gene set: Elagolix sodium_BT-474
Species: Homo sapiens
Database: Harmonizome dataset Tahoe Therapeutics Tahoe 100M Perturbation Atlas
Description: Elagolix sodium perturbation in BT-474 cell line (Tahoe Therapeutics)
Set type: drug perturbation
Association: gene-drug perturbation associations by differential expression of gene following drug perturbation
Measurement: gene expression by RNA-seq

Increased expression (100):
CEP250, LASP1, INTS6, LOC112694756, ACTG1, PSMD3, ERBB2, ITGA3, SRCIN1, FTH1, CDK12, KRT86, ABCC3, GRB7, THSD4, LPP, PLEC, PRRC2B, KIF1A, PRRC2A, EEF2, RNF213, HNRNPA2B1, FASN, ANKRD36C,
EPPK1, PRRC2C, STXBP4, HNRNPH1, ZHX2, FLNA, EIF4H, HSPA5, RPL23, GRB10, SMYD3, UBAP2L, PARP14, HLA-B, AEBP2, HLA-C, VAV2, HSPA8, LIMCH1, EGFR, NEDD4L, DYNC1H1, SP100, ADARB1, NCOR2,
SYTL2, DDX60, GDF5, KRT7, STIP1, RNASE12, SQSTM1, LMNA, SPTAN1, PLSCR2, ACSF2, CEMIP, GNPDA1, FOXO3, NEBL, CTIF, ABL1, LHFPL2, HUWE1, TUBB, AGAP1, MT2A, SEMA4A, STAT1, RAD51B,
CDK13, SF3B1, NFAT5, RPLP1, HELZ2, ATXN1, DDX5, TMTC2, GPATCH2L, PIEZO1, VIPR2, NIBAN2, SURF4, TNIK, EEIG1, MMP24OS, CBFA2T2, ADNP, GRHL2, RPS6KB1, SCRIB, PLEKHG4B, ARHGEF17, ANKRD17, ORMDL3

Decreased expression (100):
HMGCS1, VMP1, ZMYND8, GAPDH, RPL19, PTMA, CLTC, NAMPT, ITGA2, ITCH, TOM1L1, PABPC1, IGFBP5, PRR11, ACSS2, TSC22D2, RNF19A, PHLDB2, TMEM165, RPS6KA3, HIF1A, P4HB, CCNL1, ZFP36L1, SETD5,
DSTN, SBF2, SCD, GOLGA4, RAB6A, TAX1BP1, SERPINA3, ACSL3, ACACA, CTNND1, B2M, NUCKS1, MYO1B, MDM2, RAB22A, RBM39, OSMR, GPRC5A, KMT2C, GSK3B, TRPC4AP, YWHAZ, P4HA1, ATP1B1, ELL2,
UGCG, JMJD1C, TENM2, POTEF, SLC38A1, HSP90B1, GPCPD1, RARRES1, ZC3H11A, SRPK1, BCAS1, UBE2H, LDLR, CALM2, RPS2, SEMA3C, PKM, TMEM123, MYO10, NFKBIZ, UBXN4, ESYT2, TOP6BL, PCBP2, ACTR2,
NDUFV2, YWHAB, ARID5B, USP53, RNASE1, PATJ, IFNGR1, USP47, SHROOM3, VAPA, FDPS, CD55, ANLN, UBA6, TOP2A, PPP2R2A, CSNK1A1, EXT1, ALCAM, SLC7A2, INPP4B, CFB, TUBA1B, PERP, AURKA
